Organism: Homo sapiens
Source: Enrichr library RummaGEO DrugPerturbations 2025
Set type: genes differentially expressed after treatment with a drug or compound
Resource: https://rummageo.com/

Up-regulated or higher (1236):
TSTD2, SLC25A30, ANTXR2, MACC1, TESPA1, SMIM10L2B, PJVK, NSUN2, FAM168A, IL10, TTC6, ZNF32, PIP4K2A, PPP3CA, RBFA, ACVR2A, SMARCA2, SPPL2A, TM7SF3, AP3M2, IGF2BP3, ZNF365, KDM7A, SYDE2, UBE2B,
AFG3L2, ENTHD1, ITPR1, WWC3, INHBE, NR4A3, GLCCI1, MOK, CAMK4, TSHZ1, SETD6, TEX2, DPCD, PTPRC, BCOR, ZBTB44, CD96, ACO1, TLK1, CASP2, OR2V1, CORO1C, CIART, ANK2, AK9,
PDE7A, LMO7, LEF1, EGR2, RPRD2, ASNS, GPR55, SH3YL1, TUB, NEO1, EPGN, PCNX4, RUNX3, NEIL2, ADNP, GAB3, GIT2, NFASC, GVQW3, GPR65, PTGER3, SEPHS2, CCND2, NR1D2, SUSD4,
TRAT1, HS3ST3B1, NAB1, GIMAP6, PDE7B, MBNL2, NIN, REXO5, COG8, WT1, TOMM34, RAB8B, MAP2K1, KIF21A, UBR5, DDB2, TBC1D31, ZBTB24, CXXC4, GSAP, MTR, FLVCR2, TMEM200A, CNOT6, ATP2C1,
EPG5, BCAS1, NLRP11, ARHGEF7, PDXP, HOMER1, PAN3, ZDHHC11B, KANSL1, TTC27, PTPRG, HBEGF, PIGM, SLAMF1, DENND1B, SH3RF1, ZDHHC9, TAF1, MMAB, VPS33A, SLAMF6, MYLIP, DOCK9, SPRYD4, MED13L,
ZNF544, IL13, GGA2, CREB3L4, RIMBP2, RALGAPA2, TWNK, DYNC2I1, ATIC, STAP1, SLAMF8, NEK6, COASY, KLHL23, JCAD, EFNA3, POLR1F, VCAM1, SLC5A5, ZC3HAV1, TXNIP, HOXA11, FOXN3, TOX3, PHF21A,
NOG, POLR1G, TAF5L, ABHD17C, PFKFB4, NBPF8, RELL1, EVI2B, ZNF608, TMEM268, JPH4, TIGD2, TMOD1, GEMIN5, ADGRF4, RPS6KA5, SERTAD2, TENT5C, INTS10, TNFAIP8, RBMS1, MAPKAPK5, KIAA1671, P2RX7, KCNA3,
MLXIPL, DYNLL2, GIMAP1, FAM227A, TGIF2, URB1, NUDT4, GTF2IRD1, PNO1, EML4, SOCS4, TTLL6, SCAI, SMIM5, POLR3B, DCTD, CDR2, FDFT1, TLE4, EOMES, RUNX2, STK4, COX10, LHX4, HILPDA,
PTGER4, TNFRSF10D, TRIB2, FGF20, METTL13, TMX4, TIFA, ABHD17B, THNSL1, ABCF2-H2BK1, CYTIP, NCOR2, F8A2, TMEM131L, SIPA1L1, INPP4B, PIGW, PTPN1, PREPL, LPAR5, TAGAP, HMCN1, ENDOD1, ITM2A, RUNX1,
LPAR4, CMTM4, AMER1, ZNF696, TRERF1, ETS2, SLC16A6, KCNK1, MAML3, FITM2, NOM1, GPR171, PALS2, ZFP69B, HIPK1, MDN1, CTPS1, CDKN1B, TP53BP2, DTNBP1, SLFN13, NFILZ, CYSLTR1, BMPR2, AHNAK,
NAT10, ITGA5, HRH2, CHML, C6orf89, CXCL3, RIMKLB, ANKRD37, EXOSC2, WDR36, IKZF2, PUS7, STK17B, NUFIP1, RNF227, LAX1, ZDHHC23, PIK3R3, TNFRSF11A, XAF1, THG1L, PELI1, HPDL, SAMD13, SAMD3,
FRY, NBPF1, PIGV, SFMBT2, ARID2, TBC1D4, GLG1, C21orf91, RFX5, TNFSF8, MCC, TYW2, FCHSD2, REPS1, DGAT2, NFIL3, DIS3L, SH3BP5, GLIPR1, UTP15, PRPF38B, H2AC6, VSIG10, SLFN12, NFX1,
RAB3GAP1, LIN28B, PASD1, RCL1, NFKB1, LARP1, PLCXD2, CCR2, EMP1, PAH, MAP3K21, RNF43, ZNF157, FRAT2, ST3GAL1, ASCL4, TNFSF9, DOCK10, WDR43, THSD7B, FOXP1, RHOBTB1, HEATR5B, SLAIN1, HNRNPAB,
SH2D5, FANCC, KAT14, SLC39A14, TIGD1, PALM2AKAP2, DENND11, SLC27A6, TRIM44, MARF1, CRYBG1, ISOC1, TCTN3, AMIGO1, ARRDC4, RNF24, PRKX, TDRD1, FBLN5, ADO, HYLS1, CRTAP, MLH3, MGA, DDN,
MYCN, KCNH8, CARD8, MEX3A, NIPAL3, SS18, SIK3, ZBTB10, STRIP1, NSMAF, GLRA3, KNOP1, ZNF30, RBSN, ZNF248, UTP4, LNPEP, FKBP15, WDR75, SLC35F2, NFATC2, ATG2B, TUNAR, LRRN3, SYNPO,
CDK5R1, PTPN3, H2BC21, TBL1XR1, TANGO6, KLF7, FAM186B, TMEM243, RAB29, ICOS, SESN1, KIR2DS2, TMTC4, LMO4, APEX1, ABTB3, PRKAB2, MXI1, XIRP1, METTL8, SORL1, CDK5RAP2, GLYAT, OSCP1, ILDR2,
TASOR2, ADPGK, SFMBT1, LRIG1, ZNF395, CTSF, ZMAT3, FHIT, LRIG3, TSLIG3A, PRKCA, MCTP2, RBM12, PARP8, EGLN3, DHX33, PIK3AP1, RASGEF1B, CEMIP, DCAF4, PCID2, RIPOR2, ACKR4, HFE, SARS1,
LSG1, RGS18, METTL21A, ACKR1, PIK3R1, BCL2L1, PPFIBP1, IFT70A, ZMYND8, FDXACB1, CREM, GIMAP2, TFAP2A, NOP14, EED, ITGA1, GSTA4, VSIG2, FBXO34, FBXO25, DNMT3B, PPARGC1B, C2orf68, FILIP1L, CTTNBP2NL,
HTN1, LDHA, SSBP2, CDK4, GTPBP4, MPZ, RNASE6, ZCCHC14, ZMYM3, NDRG4, SLC19A2, STAM, PALS1, ANKRD13A, PLD6, KIAA1958, MT1X, AARD, MREG, TMEM186, FNBP1, HMSD, SV2B, PTPRK, FOXRED2,
ABCA12, MRTO4, DCAF7, ALCAM, TLN2, NBPF15, TXLNG, KCTD12, DCBLD1, CCSAP, ERLIN1, FRYL, EPB41L4B, SCML1, RAPGEF5, MYCBP2, ZNF462, PHF24, TNFSF10, CLEC1B, SUPV3L1, IGF2R, RFFL, MBOAT1, TSR1,
EZH2, CHD4, FMN1, STX3, SLFN12L, WIPI1, LRFN2, LCT, GBP2, CAMK2D, FNDC3B, NRN1, EIF3CL, MEF2C, BMP2K, MIA3, TRA2B, MFAP4, OTUD1, CXCR6, IL2, AMPD3, SLC39A8, TMEM185B, TSC22D1,
GLDC, NEIL3, NOLC1, ATF7IP, METTL1, UGP2, TEC, ITPRIPL1, XPC, PSEN2, SYNRG, CTAGE1, CCR8, ATXN7L3B, HSDL1, PTGS2, HTR2B, HKDC1, FGD5, RALGAPA1, MAGEH1, ZNF587B, ANXA1, PSTK, BEND3,
TBC1D30, MICU3, GDF11, REV3L, XYLB, SLC2A3, RBM15, CXCL10, MAT2A, IRS2, MCMBP, C22orf39, NECAP1, USP54, MKRN1, ULK2, FAT1, ALPK3, TCFL5, CHD3, SLAMF7, RBMX, NLRP4, CFAP46, MGAT5,
ACSBG2, LRP12, WDR12, SNX20, IGF1R, SOS1, TRIM22, STEAP1, KDM1A, SALL4, ARL10, GPR63, KCNMA1, QTRT2, C1orf162, RGS16, TIPARP, NCR3LG1, SERPINB8, SORD, KANK1, ZNF331, AP1AR, CRTAC1, GALNT12,
ALDH1B1, INO80, NAT9, CAMSAP2, PGK1, ERO1A, ST8SIA1, PRKRA, ATXN1, BYSL, ZNF610, PTRH2, GPR68, FCRL3, URB2, RFWD3, AKR1A1, KIF20A, SYTL3, RPUSD4, VLDLR, SINHCAF, AFF1, ANXA2R, TFB1M,
NAV2, TNFSF14, PIK3R6, BCL9, KICS2, METAP1, MB21D2, DUSP10, PLCL2, SIM1, HDAC9, GNAQ, TRIM10, TASL, GLRX, ZNF550, ADORA2B, LHX6, SOX4, SLF1, ADI1, SCPEP1, P2RY8, TGFBR2, TOP1,
LRRC18, PODXL, MARS2, NOTCH2NLR, LRRC8D, KLF5, CXCL5, TRDMT1, KLRK1, GPATCH4, MSL2, NT5DC3, NHSL1, HHEX, NCALD, SLC25A38, PRKD3, CBY1, EEF1AKMT3, SIX4, WSB2, TTLL1, CABLES1, UIMC1, KLRF2,
NSUN6, PLCH1, TIGD7, KCNJ2, KLHL31, DNAJC12, ATG14, ARHGAP25, IPCEF1, ZNF551, LRP6, TMEM245, LYST, TMEM192, IFFO2, TARP, TMSB15C, SLC13A3, EPB41, GPR174, MAP3K5, PCNX2, ITK, GINS2, ARG2,
ARHGEF12, PTGR3, BCL6, NPTX1, WIPF1, GAREM1, RUBCNL, SPRED1, ERLN, FAM117B, BCL11B, ETV6, KAT2B, EVI2A, RGMB, NEU3, CRLF2, GATA3, NLN, EPHX2, TBC1D14, RNMT, SLC25A21, FERMT2, TMEM107,
FKBP4, EHD4, FHIP1A, DLX2, SLC9A7, REPS2, ELP3, ENO2, TXLNB, SGK1, PHACTR4, UCK2, STK17A, SLC46A1, NCKAP1, ZIC2, TCEAL2, DPY19L2, COMMD3-BMI1, OSER1, TAF9, CSTA, TMEM231, ADAR, TOX,
ZNF202, PSIP1, PPP1R16B, TSPAN5, DPYSL2, PFKM, ZNF318, RORA, CMPK2, ENO1, APP, SMAP1, TUBGCP5, HRK, ZHX3, ZNF609, HHIP, CD48, RERE, TRAFD1, ZNF695, POLR3D, CCDC171, TTC39C, CD44,
PLA2G4A, CHD7, WDR3, SLC20A2, MCCC1, PRDM4, PDK3, ZNF652, STIM2, COL15A1, ANKRD13C, ZNF445, CAPN2, XPO5, PGBD5, CDK12, FBXO21, JADE3, ZFP36L2, PNPO, GFOD1, POLR1D, GIMAP4, FGFBP3, CCL25,
SLIT3, MRPL16, TRIB1, AKAP1, HTR3E, TTF2, SMAD7, GAB2, HEMK2, STC2, ZNF565, NEXMIF, CYB5R5, INSIG1, ZNF217, NOTCH2NLC, OPHN1, PDCD11, TTLL10, TENM2, TCAF2, PPFIA4, MTERF2, SSTR2, FRMD4B,
ZFP62, MS4A1, NOP56, BOD1, ACVR2B, HOXA13, PRG2, RND1, F2R, SLC6A13, METTL23, NTRK2, JAKMIP3, ALPK1, TOGARAM1, GIMAP5, EEIG2, ZNF485, ATP8B4, ARHGAP10, JAML, GPT2, ARRDC3, PPP1R3E, EARS2,
CASS4, RPS10-NUDT3, WDR19, UST, TLR6, NR1D1, CLIC5, USP3, HOOK2, SLC25A37, ST8SIA4, DUSP6, NMT2, DGKH, KDSR, DENND4A, GNL3L, CHST11, RCBTB2, SYNE1, LAMP3, TRIM6-TRIM34, TNFRSF19, GNPNAT1, DYNLL1,
MTURN, CYP51A1, NALF2, FYCO1, PBX3, NEBL, RGS6, RNF145, TLR1, OGN, SERINC5, FZD9, RAD21, PDPK1, GNG12, TMEM43, DKC1, ANGEL1, STARD9, ASS1, UBIAD1, NRP2, RAB27B, ZNHIT3, LMNB1,
ERMN, DHODH, HMGCS1, SMG7, PCDH9, CTSV, RSAD2, PDE4B, TBC1D2B, RMND5A, PFKFB3, ADAT1, FYN, C14orf132, KLLN, PTCH1, CKAP4, THEMIS, GNL3, TCTN1, SHISA2, AFDN, TP63, BNIP3L, PSTPIP2,
MEX3C, FAAH2, PLCG1, PEX26, ADRB1, SLC43A1, AHR, SDAD1, CAMKK2, GEMIN4, TTC13, SSH2, BCL2L11, GPR155, CRCP, ZBTB14, PAXIP1, RNF125, FAM174B, RHOH, HLA-DQA1, C8orf33, NCOA5, NCKAP1L, SLC38A2,
VOPP1, FOXJ2, TAF15, MAX, CNPY1, NDUFAF6, NUAK1, PAIP2B, DYNC2H1, PNMA1, SETMAR, FAM89A, SYNE2, COA7, TTC9, RB1, PAX9, CALCOCO2, FNBP1L, EFCAB3, PPRC1, ELOF1, ASB9, TIAM1, ADA2,
GRIK5, NFE2L1, POLR1A, JADE1, HUNK, UTP20, DSE, PAQR8, LPIN1, USP48, F8A3, NXPH3, SLC12A2, TRANK1, AP4S1, RTL10, CRACR2A, PBLD, ARHGAP29, MDFIC, MCIDAS, LRRC37A2, PTPN22, GLUL, TRIT1,
F8A1, SIN3A, ZNF239, TRRAP, PDE8B, RAB11FIP1, TIPE1, GBP1, DDX42, TET3, ALDOC, SLC2A1, TMEM164, EMG1, TRIM35, CHRNA6, CELF2, ETV1, FAM162A, AXIN2, SCG2, RABGAP1, TAB2, JAG1, RFX3,
GAS7, ARHGAP18, IL7R, SETD7, SLC43A3, YWHAG, RASGRP3, FBXO32, SMAP2, FAM241A, MS4A7, PDE3B, PYHIN1, KRTAP11-1, ELL2, CUBN, CYBRD1, TENT4B, STYK1, WNK1, ADAM28, NR2C2AP, LRRC8C, PRKCE, ZFHX3,
TAB3, LRRC43, TMEM116, TBL1X, GPAT3, RAD51D, NFE2L3, CMTM8, GRK3, UTP25, TMEM106A, CDK6, BTRC, GJA1, PIP4K2B, PTHLH, TLR5, EEF2K, USP6NL, USP13, LRRIQ1, ATXN7, ENPP1, ZBED3, ZBTB25,
HEATR3, IL18RAP, ATP2B1, PON1, ERLIN2, TRIM71, PGLYRP4, TAF4B, PAK1IP1, BACH2, MYC, RRP1B, NECTIN3, PRDM2, TFDP2, AP1S3, DMD, ZNRF3, RTL3, DIAPH1, SLC16A10, SYBU, NCF2, SMKR1, SIDT1,
TMEM273, GCNT1, AK8, IKZF1, PRKCQ, FCRL4, SLC1A4, MARCHF6, CTSC, L3HYPDH, ARID1B, CCDC89, LRRC37B, PUM1, OSBPL1A, TGFBR3, NIBAN1, ID2, TNFRSF10B, TENM1, TARBP1, SPATA31H1, CMTR1, ERN1, TNFAIP3,
HEG1, POLR1B, YBX3, FAM216A, TGIF1, IL19, LPAR6, PDE4D, ABCA4, KDM4C, P4HA1, SPRED2, ANKS6, KLF11, RNF144B, NKX2-1, PPIF, HPS4, TGM5, VIM, PDE4DIP, NTRK3, ARID5B, ENTPD1, FAM124B,
ZCWPW1, MRPL32, MYB, PRKACB, RIC1, ITGB8, RND3, STAT4, BCL2, NCK1, CDR2L, FOS, RRS1, ATXN7L1, NAB2, DENND5A, SLC27A2, RNF144A, ZBTB1, MARCKS, SLC39A9, WDFY1, HOXB9, TMEM97, SERP2,
CD84, PPM1H, PUM3, HUWE1, BNIP3, LY9, ZBED4, BCHE, OSBPL3, RRP15, ACVR1B, MAML2, PVR, POLG2, STAT1, IL5RA, DHRS2, COPZ2, SPRY4, CSRNP2, KCNJ13, AIRIM, FAM185A, PALLD, TMEM131,
C9orf78, ZIC5, NREP, COLGALT2, MBTD1, MYH10, STARD5, RCAN3, FBXO11, TNK1, DCAF16, SH2D1A, PLAU, SLC39A10, DGKE, UNC45B, PXK, RIBC1, TLL1, COG2, P2RY10, MNS1, TIMM8A, CSTF2T, LAMA4,
CYFIP2, TRIM25, TMEM42, RBM28, KIF9, MAP4K4, CSNK2A2IP, FAM43A, PACRGL, NPL, DGKA

Down-regulated or lower (1421):
SNAI1, CMTM3, UNC119B, NOVA2, FGD6, PLEKHG4B, TPRA1, SLC22A16, GPCPD1, TRAF1, DUSP8, APLNR, CLSTN3, LPCAT3, CD226, SPTBN2, PDIA4, MRPS6, CYB5B, TBC1D24, GRM2, ADD3, MSANTD3-TMEFF1, NUBP2, LMTK3,
RFLNB, MICOS10-NBL1, SH3BP2, RNF19B, TPGS1, LIMK1, EVPL, SMG6, NFATC3, DOK2, DUSP7, GRK5, RGS8, PPARA, CYP4V2, PITPNM1, CIBAR2, ADNP2, VASP, GSTP1, OAS1, TOM1L1, ICMT, ANXA5, DENND2D,
NECTIN1, CABLES2, SELENOF, ZDHHC13, ACTA1, STK11, WIPF2, DKK4, KCTD10, ETV5, PDE6G, IRF8, VEZF1, APOBEC3B, LASP1NB, FAM177A1, ENDOU, COL6A1, NCR2, CCDC197, CD5, ERI1, TPM4, EXOC3L4, DDIT4,
UPP1, ENPEP, WARS1, JAG2, BLTP3B, ZBTB46, SMAGP, ARL8A, KLHL36, CRYBG3, VSX1, SRCIN1, DNAJB5, C4orf46, ACSL3, NR5A1, CARD19, SLC35F3, SERPINF1, MROH5, MOGAT2, TSPAN2, UBXN10, LRRC32, FICD,
FAIM2, CCDC69, CYBA, BHLHA15, CYSRT1, ARL4C, LCP2, CEMIP2, PLEKHA5, GOLGA8M, FOXK1, HYAL2, BAK1, SDF4, BEND4, FAM120A, ETF1, NAV1, SH3KBP1, ISX, CXCR5, RPAP2, PSMD1, SIRPA, SSX2IP,
FOSL2, C1QTNF7, HSPA5, PHLDA1, HIC1, JUND, KCTD1, PRTG, HNRNPH1, OPRL1, SEC24A, ALAS1, PLA2G5, COL6A2, C4orf50, BCAM, C10orf105, AK8, RASSF3, SMOX, ZNF280A, XKR7, GK, SLC26A4, GLIPR2,
MON1B, PTPRE, GPR146, RBPJL, LZTS1, ISG20, PPP1R18, XBP1, ADARB1, CEP89, SLC35B1, RORC, PROSER2, MAB21L4, CD7, ADGRG5, ING1, CERK, CDKN2D, UBQLN4, CSF2, MAP3K8, SCAMP5, GRAMD4, PRLR,
TOE1, ANKRD27, IL10RA, TSPAN14, IER3IP1, APOC1, SDHA, SKOR1, SCARF2, TBC1D9, FLACC1, P2RY2, KLHDC7B, SLC36A4, PPIB, GJB6, IRF1, BNIP5, HSFX4, PREX1, RALGDS, NPC1, AP3B2, GON7, TMEM50B,
EHD1, APOC2, CEND1, IFT22, IRAK2, CDS2, TPSD1, SLC41A1, MYMX, KDM4A, ZNF385C, ZNF251, BCL3, MPP3, CUL1, UNC119, RGS10, ITGAD, LONP1, MCF2L, SLC44A5, KRT73, GPHRB, B4GALNT1, RARG,
BCL9L, KLF12, EMP3, VAMP3, SMIM35, FERMT3, HERPUD1, SPOCK2, S100A14, NHERF1, RHOQ, ACAA2, CREB3L2, ZNG1E, COL5A3, BTBD19, TRIO, MINDY2, TUBB4A, NOL4L, HSP90B1, SPTBN5, ACACA, SYS1, SEC61A1,
SHROOM3, IER2, RIPOR1, STAT3, FCMR, TES, NDUFC2, SPECC1, ADGRG6, OR14L1, PPP1R15B, KATNAL1, PCLAF, RAB1A, FOLR3, SLC37A1, FCHO1, TOB2, ALPG, TTC16, PRPSAP2, BRSK2, GPC2, MRPS35, APBB1,
ATP2A3, A4GALT, RASSF4, SPRYD3, KCNQ4, VDR, DENND6A, PRR5, VPREB1, ZNF679, UGDH, RNASE13, XYLT1, SEPTIN9, DAB2IP, DENND6B, PACS1, GYG1, ATP8A1, PPP1R9B, CLEC2D, NDRG2, CEPT1, PRTN3, UBE2I,
PTPRF, SLCO4A1, LIPC, RIPK1, SLC16A3, ECSCR, HNRNPM, TGM2, ANKRD28, HYAL3, TTC22, NCOA7, DNAJC3, CNKSR1, EIF1, ARHGAP9, HIKESHI, MKNK1, PBX4, C16orf54, PMAIP1, DEPP1, FCER1G, FGF18, RAC2,
NEK2, ZNF672, GALNT10, SELENOS, POMT1, CCNDBP1, KLF3, ZNF827, TFG, ACAD8, IFNGR1, MARK4, TRIM56, FOXO1, TBC1D20, ZNF165, DEPDC1B, CRIP2, HIGD1A, SHISAL1, LDLRAP1, P2RX5, SLC39A7, BHLHE40, CYP4X1,
GNLY, LOC102724023, BIN2, CD274, PDXDC1, PTP4A2, ZDHHC18, HOXA6, RPS26, IQCN, UBE2M, EIF1B, GDPGP1, SCUBE1, HSD17B14, FGFR3, FURIN, CALHM1, E2F2, ETFDH, CD79A, ATP6V1C2, ERO1B, SERPINB6, JMJD6,
ELAVL1, BPIFB2, ECE1, RNF11, ANKRD22, NDUFB6, C11orf98, ADIPOR2, KIF20B, KCNK4, STX11, CGB3, ATP1B1, TPD52L1, CHMP4B, TAMALIN, CD52, C11orf21, ESAM, GTSE1, ASB1, FMNL3, ITM2C, DNAH17, LPCAT1,
FUT8, GFI1, SUSD3, ELAPOR1, VAV1, FRMPD3, LYPD3, TMEM41B, SDC1, CEACAM21, ATP6V0A4, IRF6, KDM4B, CEACAM1, NXPE3, OSBPL2, TRAPPC10, AAK1, PALM, TBC1D1, TNFRSF8, SIGIRR, MFGE8, DPEP2, H3C7,
LGALS3, WDR91, BMAL1, TMEM39A, S100A6, CRYGN, ULBP1, PGPEP1, CFAP20DC, CSNK1D, TNFRSF18, KIF13B, SIRPB1, SLC33A1, MSX1, PLA2G4B, RNF207, UTS2, PLA2G2F, NFKBIZ, CEP97, AP1S2, NFKBIE, KIZ, SERPINE1,
ACSL6, RTCA, CLSPN, LPXN, FAM91A1, TATDN2, KIFBP, DYNLT4, AHSP, PATL1, PKN1, E2F7, ZBTB43, APOL1, AIFM2, ARRB2, TMEM135, TMSB10, BTN2A1, BIRC7, TNFRSF1B, NGFR, AZU1, SMIM3, FAM32A,
XCL1, RSRP1, RRBP1, FCAMR, TRIM38, IKZF4, FAM131C, SRI, DUSP22, ELF4, KIF16B, ULK1, NUB1, EPAS1, TCEA2, DBH, KCTD7, KATNA1, PLXNA1, PCNA, VPS37D, NHSL3, ZP4, ARHGAP17, ARHGAP30,
CXCL16, ATP1A2, ICOSLG, ABCG1, CYTH3, RBM38, ITGB2, ITPR3, MYO1F, CPEB2, CDKN1C, PRXL2B, PRDX3, MAPK1, INAVA, BIRC2, GBGT1, BEX5, EHBP1L1, PARP9, ARHGAP45, P4HA2, HASPIN, TXNDC8, IL2RB,
SETX, MDK, CREB3L3, CPOX, SEMA4C, TRIP10, ZC2HC1C, GALNT18, HYCC2, FLYWCH2, TLE3, CYTH1, RGPD8, PIK3C2B, CNN2, NRXN2, DUSP4, LTA, PXDN, HPCAL1, RBCK1, BMF, LY6E, CD38, TMC8,
CALHM2, TFEC, ATXN1L, APOLD1, GPR20, CFAP73, UBE2G1, CTSH, RABGAP1L, ABTB2, BAHD1, ULBP3, PRDM11, APOL4, CFLAR, NTRK1, HSH2D, YPEL3, LRRC59, LOC102724428, POLR3K, VPS13D, GPR183, RCN3, CALHM3,
ARHGAP31, TPMT, GUCD1, PLEKHA2, KCNH4, WDR7, EPOP, TRAK2, OLFM2, LIMK2, NKD2, SERTAD1, RNPEPL1, MAFG, TBCE, TLCD2, HLA-DOB, LRP10, F2RL3, REXO2, DNAJB1, GNG4, CCDC120, TBL2, DIP2A,
PLCB3, HYOU1, FLII, FBXO8, PLD2, CD63, SEC14L6, CSF1, RPN1, DRAM2, SRGN, UPF3A, PLAAT4, TPPP3, CGN, COX6B2, BUB1B, NINJ1, DCHS1, SLC35C1, SLC35G2, KANK2, PER1, AGFG1, RASA3,
CCDC174, CABP1, SOCS3, ARHGAP12, SUOX, DEGS2, SQSTM1, GRHPR, ABI3, TBCCD1, IFI6, IL3, TMC6, LPIN2, TP53INP2, KLF10, FSD1L, SLC14A1, CASD1, BSDC1, CDK2AP2, ZMIZ1, COX19, IL36R, TJP3,
CDK2, RSPH1, RHOF, NR2F6, NFKBID, FKBP2, NFKBIA, NT5C2, ASB12, MPPED1, DLL4, GLIS2, TSC22D2, FOXP4, SEC24D, LCAT, ARMS2, ADTRP, SYNGR2, MYADML2, SNRNP25, ZDHHC3, PTAFR, CYB561, STS,
ADGRB2, LTF, TNIP1, P2RX1, HYKK, KIAA0040, LTBP4, ADAP1, DOCK5, SLC43A2, WHAMM, PDK2, IKZF3, TNFAIP2, IFNGR2, TRAM2, TOP6BL, SLC25A47, GM2A, HEXIM1, ZBTB7A, FOXS1, B3GLCT, CYP1A2, HOXA1,
PHF1, MPP2, B4GALT1, SEC13, CDC42BPA, CLDN7, SRGAP2, CEP72, MACROH2A1, KLF2, GALM, ADPRH, PTGER2, B3GNT9, OPN3, MIEN1, CMIP, MRFAP1L1, NUMB, TMEM65, CX3CL1, ATOH8, PDIA6, DMTF1, SP100,
LUZP1, TPCN1, WASF2, SPIRE1, ASAP1, TTL, RGS3, TSPAN18, SH3BP1, TRIM11, SLC45A4, ZBTB34, CPT1A, CDC25B, GGNBP2, COX5A, ACTRT3, FMNL1, ZFP36L1, HERC1, WNT1, TEX264, SAMD14, PSD2, CALR,
GXYLT2, STK38, FBXO16, TLDC2, S100P, ITGAL, WNT10B, CCND1, SARDH, CTDSPL, MCL1, NCCRP1, RNASEH2A, BACE2, SAMHD1, SLC12A4, SCN4A, FAAP24, FNDC11, ATP2B4, RAP1GAP2, STARD4, TFEB, LOXL1, ZNF70,
CUX1, ANKRD10, ITGAX, CCL22, BCAT2, SKIL, CES1, OPTN, USP2, ZNF44, H2AC11, CHCHD1, ORMDL3, TRIM8, SLTM, CTBP2, UGCG, INSRR, PLIN2, SOBP, SRXN1, ARL4A, AP2B1, ZFAND2A, PCDHA6,
PCBP3, PRAM1, GPR37L1, ZBTB4, ADAM17, SPIB, MCEMP1, MAPKBP1, HEATR5A, ZNFX1, PXMP2, UPB1, ZNF740, SMPD1, MXD1, ZNF341, PYY, ST6GALNAC6, SCN4B, ECM1, GCNT4, PYM1, SOAT2, PNKD, RBM20,
BIK, RTN2, PEA15, BPIFB6, CDC42EP4, RARA, C22orf15, GNG8, SCLY, ATP2A1, ARRDC2, NPC1L1, TENT5A, BAG3, ELF3, STARD13, DNMT3A, CCDC92, PNPLA1, PPP1R14B, HAPSTR1, GLI1, CAVIN4, TNIP2, MEAK7,
BTN2A2, TRIM31, GBP4, RHOA, PTP4A3, PRDM8, AIM2, STK24, GMIP, PTPRS, DOP1B, BIRC5, DTX1, ZNRD2, EZR, LTB, SERTAD3, STRADB, SV2A, TPRN, FAM120AOS, DNAJB11, UBE2F, TMEM213, SLC25A35,
SLC25A5, EDC3, AIPL1, CCDC71L, ILK, SNN, EIF4G3, BICDL1, STAT5B, TRIM17, GSDMA, NEDD9, SDF2L1, CRMP1, CNRIP1, NR3C1, PRKCH, CRTC3, FCER2, LAYN, JAKMIP1, ADGRG7, GSE1, NUP107, PLEKHO2,
KCNJ4, SYNJ2, KRT72, AACS, GPRIN1, PXYLP1, IL21R, MYLK2, DTX4, H1-0, CCNJL, IL10RB, GPR107, VSIR, RAB11FIP4, ABCA1, SRPRB, LTBP3, PLEKHG6, KAZALD1, SHFL, CPNE2, MAST4, H3-4, MOV10L1,
ZBTB5, APOBEC3G, CDC42SE1, ATP2C2, PDE4C, FGF17, POU2F2, MYRFL, SLC2A6, TMEM156, ATOSB, MANF, FKBP1A, CHST15, GGT1, GJC2, PLK3, IQCE, CYP26B1, BLM, SMIM24, CTNND1, AFAP1L2, CHRM3, KIF1A,
PRKCB, PIM3, TXNDC11, SPAM1, CXXC5, APOL2, MVP, ICAM1, TRIB3, LFNG, NECTIN2, OAS3, DUSP28, MIDN, MAP2K3, PLCG2, ATP1A4, MRPL36, CDC6, ADGRG1, CRTAM, CSRNP1, MAFF, PTPRJ, TNF,
TNFRSF9, FZD5, SNED1, SLC38A1, RNF122, LILRA6, MDM2, HYCC1, NIBAN2, MAN1A1, PDIA3, SIAH2, FAM89B, GNGT2, ST3GAL5, SECTM1, SLC25A44, ARL14EPL, NR2C2, EFNA1, MAP3K6, SDCBP2, IL27, CASQ1, PRR33,
DRC10, ZNF214, NR4A1, FAM181A, WNT11, CHKA, ITGAE, HIP1, DOC2B, WNT9A, FHDC1, OBSCN, ID1, ARPC1B, RBKS, RAB5B, DDIT3, INPP1, RAPGEF3, JMJD7-PLA2G4B, GALNS, WDR86, WSB1, R3HCC1, PSPH,
DPF1, GBE1, DEDD2, OTUB2, TOX2, NCBP3, PHLDB2, PLCD3, ARHGEF2, IFI27, IL40, CHRNB4, GRINA, CEP20, CDPF1, DRICH1, COL26A1, DLG1, EPB41L1, TCF7, GABRR3, MAG, SLC26A9, CLSTN1, MAGEA2,
PLEKHA1, LRG1, PPP1R13B, OVGP1, FBXL16, RAB3B, VIL1, RASSF2, KLF13, SLC28A3, PEMT, TIRAP, MYRF, RTN4RL1, NLRC3, TTC38, MOB2, NUP210, SYT8, PIP4K2C, ERFL, ACSS1, DNAJC22, SRC, CYP1A1,
ILRUN, TNFAIP1, PSMD13, BAZ1B, CACNA2D4, GUSB, SLC23A1, HIVEP3, LMCD1, PTGS1, UBASH3B, NAPSA, EMX1, MARCHF2, RCSD1, GPC4, FLT3LG, ANKRD9, GPR3, BCLAF3, TPTE, ARHGEF3, SH2B2, NOTCH2, LASP1,
TOB1, CCRL2, SMARCD2, NUAK2, PACSIN2, ABAT, RYR1, SKAP2, CAPN10, ADORA2A, DIPK1A, BIRC3, GPC1, ZNF746, HTRA1, CD80, NHS, HNRNPLL, ITGB7, NACC2, RNASE7, PRMT2, DUSP5, SLC2A8, ADCY9,
TBX21, KIF21B, FGR, DOCK8, RELT, ANGPTL4, DERL2, AQP7, ETV3, ASB2, MARK3, LRRC8A, GZF1, ISYNA1, TTYH3, ADAMTS4, SCUBE3, PLXNB3, KDM2B, BATF2, TRABD, CD180, GPR18, PRCD, IRGQ,
RNF4, AKR1B1, MARCKSL1, TMPRSS4, KCNK6, CHCHD10, PTGIR, FOXN4, PCDHA4, NFAT5, SMIM29, RIMS1, ARIH2, IPPK, PIK3C2A, MFSD2A, KREMEN1, ACOX1, PTTG1IP, KMT5A, PRCP, ZNF395, ADGRE5, CDH15, POLR1A,
LRRC14B, BRPF3, AFMID, BGN, RAB37, MEI1, GIPR, SERPINE2, TTLL9, SOX13, RPS6KA1, GPER1, MLXIPL, CD79B, CCND3, BUB3, WHRN, HELZ2, ATP10A, CASP9, VEGFB, ARID3A, PAQR5, VHL, HR,
PTPN6, GHRL, PDP2, FSTL3, CPLX1, KLC3, NOBOX, STIP1, BCL2A1, NCAPG, PIMREG, GADD45A, SPTBN1, APOL3, GLCE, PRX, RASAL1, DHRS3, SH3BGRL3, PDRG1, STING1, CDH23, OVOL2, EFNB2, IGLL1,
H2AC25, SEMA4D, DPF3, ZSWIM1, SKI, ZCCHC24, RBM7, PHF19, GCSAM, TMBIM1, KLF6, ARHGEF40, DNAJC18, EML2, CIMAP3, UBD, SREBF1, USP25, CCDC127, RNF224, BCL11B, KIF1B, MATN4, NPEPPS, FKBP14,
SERPINA10, EEPD1, ANKRD33B, SIRPG, FCGRT, CIAO2A, ZC3H12A, CXCR4, AQP3, KSR1, CYREN, SLC30A4, CYTH4, CRYBG2, RGS19, GRIP2, GAL3ST4, SMAD3, ADD1, ABCB1, ZNF222, PRICKLE1, CCNE1, DAPK2, EBI3,
LHX3, ANKMY1, PTGDR2, KCNK5, CD248, PIGA, GPR132, TMT1A, SP140L, ETNK2, THYN1, CENPV, SUSD1, SLC6A6, ITGA2, FES, ADGRL1, ITPK1, EIF2AK3, HAPLN3, MLEC, SLC61A1, PKP1, RAET1G, SNX33,
RNF103, SP4, B3GALNT2, DUSP15, AXIN1, EOLA1, TMEM154, VPS26C, TRPV2, CIB1, HOMEZ, S1PR2, TRAF4, RFTN1, ATG4D, CYS1, OR13A1, WIPI2, STAT5A, ULBP2, PANX2, RBX1, SNAI3, SOAT1, STC1,
AKAP12, SDC4, CCR7, SEC14L1, PKNOX1, PLEKHA6, PCTP, QPRT, NAA80, GOLGA8N, ADAMTS14, MYH6, PARVB, FAM229A, TPM3, CYP26A1, MINK1, MGAT4B, INPP5B, SNX29, DLC1, CUEDC1, FAM167A, SLC6A8, METRNL,
LGALS9C, CROCC2, TP53TG5, SPTB, SPSB1, LRRC3, TRIM16, RRN3, KRT2, EXT1, SEC61B, HDAC11, DMTN, TRABD2A, BAIAP2L1, LSP1, LPAR2, TUBB2A, UNC13A, LAMA5, B4GALT4, SERPINB9, LIF, KCNJ12, ERC2,
SERPINB1, PRSS22, PHACTR1, UBE2T, EFHD2, DRD4, SH2B3, TNFRSF1A, GCH1, IL2RA, CXCR1, MYO5B, RILPL2, THRA, SLC25A20, PLXNB2, HRNR, GMNN, SLC9D1, AHDC1, SLC22A5, DAG1, SH2D2A, FGF12, PELI3,
MVD, CAMKK1, FLNB, SH3PXD2B, DGKG, JUN, SFT2D1, NRAS, DCUN1D3, BTN3A3, TMEM106C, AGO4, MKNK2, GPR35, BOLA3, TSC22D3, AQP12B, IGFBP6, FTCD, NR2C1, SIPA1

Gene list: GSE119345 2 V 3 BEXAROTENE HUMAN
Study: GSE119345
